# Genes Changed In Corpus Callosum Of BN Vs WT Mice PMID31015293

Organism: Homo sapiens
Source: Enrichr library HDSigDB Human 2021
Set type: gene signatures collected for Huntington's disease research
Resource: https://www.hdinhd.org/

Genes (38):
ADCY1, C1QTNF4, CACNA1C, CCDC136, CCDC141, CCT3, ENAH, FAM163B, FGFR1, FGFR1OP2, GNG13, IMP3, INPP5E, KIAA0319L, LIN7B, LRP6, MICOS10, NTN1, NVL, PCDHGB6, PDE4DIP, PTTG1, PTTG2, PTTG3P, RNASET2,
RPLP2, RPS2, SASS6, SEPTIN5, SHOX2, SMIM10L1, SNX33, STX1A, TCP11, THSD7A, TMEM127, UBE2H, UHMK1

Study: PMID:31015293
